piperacillin-3420
Homo sapiens, Harmonizome dataset CMAP Signatures of Differentially Expressed Genes for Small Molecules

Set type: small molecule perturbation
Association: gene-small molecule associations by differential expression of gene following small molecule perturbation
Measurement: gene expression by microarray

Increased expression (99):
ADAM15, ADTRP, AKR1C1, AMPD3, AP1S1, APOD, ARL3, ARVCF, ATF6B, C1QTNF3, CA12, CACNA2D2, CCDC28B, CDC14B, CEACAM4, CEP162, CES3, CHST8, CREM, CRTC1, CSTF2T, CUL9, DHRS12, DNAJA4, EMID1,
ENTPD5, EXOC7, EXTL3, FHL1, FKBP8, FUT4, GP5, H2AX, HBEGF, HGFAC, HIGD2A, HLA-C, HOMER3, HPX, IGHMBP2, IL12RB1, IL1RN, INKA2, INPP1, ITM2C, JUNB, KIF21B, KITLG, LIG3, LMAN1,
LTBP4, LZTS3, MAN2C1, MAP1B, MAP3K5, MMP3, MMUT, MUC1, NAB2, NFATC1, NR3C1, NRSN2, NSD3, NUPR1, PACS1, PCDH9, PCSK6, PDIA4, PDLIM7, PLCB3, PLEKHM1, POLDIP3, POPDC3, PRKAR1B, PTN,
RECQL5, REM1, RHOT2, RNF122, RNF39, SBNO2, SEMA3F, SIRPA, SLC24A3, SLC30A3, SLC35E2A, SLC6A6, SOX13, SOX15, SYCP2, TAF9B, TBC1D22A, TIMELESS, TP53AIP1, TRIM21, TSPAN9, TTLL1, TTLL3, ZFP36L1

Decreased expression (99):
ABHD17B, ABHD4, ACVR2B, ACYP2, ALOX12P2, ARHGAP11A, ATP7B, B4GALT2, BAG4, BATF, CARD8, CCDC9, CDK3, CEMIP2, CGA, CISH, CSAD, DENND4A, DENND4C, DIP2A, DNASE1L1, EDEM1, EIF2S3, ELOVL4, EPPK1,
ERCC4, ERCC5, FEM1C, FER, GDAP1, GINS4, GLTP, GTF2H3, GUCY1B2, GUSBP3, H2AC8, HIRA, HSD17B8, IFT22, IFT70A, IFT81, IMPACT, ITGA5, KATNIP, KLHL21, KREMEN2, LMCD1, LMNB1, LRCH3, LRIG1,
LRP3, LRP5L, LRRC37A2, LYPLA2P1, MAPKBP1, MATK, MBOAT2, MRPL52, MYL5, MYO1F, NEAT1, NEIL3, NR1H3, PBLD, PDK1, PLD2, PLEKHM2, PPT2, PRRG1, RFNG, RFWD3, RNF146, ROM1, RUFY2, SETD1B,
SLC35C1, SOX12, SPAG4, SPATA7, SRD5A3, SSR3, SUZ12P1, TAF13, TESK2, TIMM50, TIPRL, TM6SF1, TRAIP, TRAPPC14, TRMT2B, TRPC4AP, TUBA3C, WDR76, XRCC2, ZNF394, ZNF480, ZNF652, ZNF721, ZNF816
